Organism: Homo sapiens
Source: Enrichr library Sciplex Drug Perturbation Signatures 2025
Set type: genes differentially expressed after treatment with a drug or compound
Resource: https://jaspar.elixir.no/

Up-regulated or higher (499):
KRT18, UBTF, IKBIP, AKR1C3, MBOAT7, PDZD8, IPMK, TP53BP1, RNASE3, FAT1, EEF2K, UBP1, ATG4B, CNKSR3, BCL7C, ATP6V0E1, MARK3, CDCA2, AGPAT5, LOC112694756, OGA, APBB2, GBE1, CEACAM6, NXN,
NETO2, HOOK3, AAK1, DNAJC11, RBL1, TIAL1, TMEM68, ZCCHC9, HSPD1, RPS6, ADD2, CENPE, TKT, MDM2, HIBADH, LGR4, DIP2B, SAFB, TCP1, INTS7, FNDC3B, E2F7, CPEB4, MBOAT2, CEP83,
KIAA0586, SAMD8, PSD3, RPS2, STIM1, ZCCHC7, POLR2L, NQO1, TPM3, AIFM1, FBXL7, SMAP1, KAT6A, HNRNPR, MPHOSPH9, AK1, MMS22L, VKORC1L1, TMEM87A, WNK1, PTTG1IP, SPATS2L, ACBD6, ECPAS, HECTD4,
PRSS23, TPT1, RPL12, FKBP3, YBX3, ZNF236, COPB1, NR2C1, POU2F1, CLSPN, TGOLN2, AGTPBP1, AHCTF1, RANBP9, OST4, ZMYND8, SNX29, TMSB10, PHF20, BIRC6, TSG101, ATAD2, ENTPD4, TYW1, MYL12A,
PSEN1, GPHN, PTBP3, PCDH9, RNASEK, LRPPRC, MEIS2, TFPI2, POLR2A, GAB2, OSBPL10, USP34, NIPSNAP2, PTPRJ, TOP2A, CCDC88A, SERPINA2, RPL35A, RPL15, GAPDH, SMC4, PCM1, CNNM4, HELLS, MED25,
KPNB1, ZZZ3, DST, KHSRP, OSBPL1A, KIF14, SCAMP3, PRIM2, EIF4B, CCNT1, ADAM10, USO1, SMG1, USP25, MED12L, GIGYF2, HOMER2, MBD4, TXNRD1, RPL18, TXN2, FAM168B, PRKRIP1, FAM177A1, DNAJC21,
HSPH1, PRKAR1B, HNF1A, SRGAP2, RPLP1, MCM4, VMP1, PLD3, EIF3I, NEDD9, PLA2G4A, SLC25A5, CDK17, PHLDB2, GPCPD1, CCNT2, KRT8, FER, BBX, THAP8, CEMIP2, PHF14, ADGRA3, SNX1, ELOVL6,
PCNA, PKM, NAP1L1, ENO1, LARGE1, HSP90AA1, NLK, SLC26A2, SEC11A, PTMS, CLINT1, NCAPD2, AP2S1, USP22, SDCCAG8, TEAD1, KMT2C, B4GALT5, RPL39, HNRNPU, PRKD2, PLOD2, PARP1, YIF1B, FBXO42,
NDUFB9, ABHD18, INVS, BRIP1, AURKA, EFNA5, ARHGAP21, PSMD8, ABHD3, CLEC16A, MAP2K1, SERINC5, GABPB1, TUSC3, TAF15, MYO1D, LRRFIP2, RNF115, DNAJA1, ATF7IP2, TUFM, POGZ, PCYOX1, KDM6A, BBS9,
CEP128, NIPBL, ACACA, NCOA7, UGDH, PSMD7, SFTPA2, ORC4, PARN, AREG, KDM3B, CLU, WDR72, SOAT1, FNBP4, MTG2, MUSK, WBP11, AREL1, UBE3A, LDHA, SHOC2, ANKRD28, MAP4, DPP3,
SDF4, PPP2R5E, MYL6, GPC6, APRT, SPPL2A, CD2AP, NKAP, APMAP, HADHA, TMBIM6, URB1, PTGES2, SNRNP200, CST3, CFAP44, FBXL5, RPS27L, UBL4A, PEAK1, NT5DC1, CTSD, PCBD2, HSD17B12, KIF20B,
PRKCA, RPL13A, ZNF782, KLHL5, MKI67, ACTN4, FAM234A, UBE2D3, CSNK1A1, AKAP9, HMG20A, CALM1, WDR70, CEP89, PDE6D, ACSL3, COX8A, ZFAND6, GEMIN5, HUWE1, SIL1, ALDH3B1, EIF4G3, ARHGAP11B, CHORDC1,
PRKACB, EARS2, GPATCH8, FOXO1, ATP11A, ESYT2, STAT3, LSM12, TJP1, INTS6, EIF4A3, TENT4B, NRIP1, RANBP2, SGMS1, ADGRG6, GSK3B, BPTF, RNF111, CUL2, ANO10, ZNF106, SOX9, ZFAND5, CFDP1,
GSTP1, KANTR, HERC1, TRIM28, RUBCN, PTPRA, TPI1, PHACTR4, ADCY9, TASOR, TPR, PPP3CB, AGAP1, MIS18BP1, QTMAN, WDPCP, RPL19, GTF2F2, RFX7, MAML2, GPATCH2, MRPL13, DPY30, RTN4, XPR1,
LAMP1, SRSF7, ATP5F1B, PTPRS, ZFAND3, ADNP, ITPK1, SNRPA, LARP4B, ANLN, CYTH3, PRPF40A, LDLRAD3, FTL, LRP11, GMCL1, DIAPH3, SPACA6, DLG1, LY6E, AQR, ITCH, ARB2A, FBXO11, RPN2,
CENPK, RPLP2, RPS19, RPL32, PPP1CB, RPS24, GCLC, RNF38, TLN2, CCDC14, EEF2, APLP2, TK1, DNAJC5, DMXL2, PRKAA1, FMNL2, HSP90AB1, TNS4, ABCB10, RTN3, PTPN11, CASK, RSRC1, BAG6,
RASEF, VCP, CHST11, SELENOI, PPFIA1, RPS17, TESC, KPNA2, CLTC, SF3B1, S100A10, GNPDA1, RAB6A, ATP1B3, EEIG2, DAAM1, SETX, NEO1, MYO9A, NHERF1, FDFT1, HMMR, VDAC2, PEG10, CLSTN1,
TMEM245, KCMF1, PIAS1, H2AZ2, FADS2, TAF1D, RYBP, OSMR, VPS13C, TM7SF3, DTNB, IQGAP1, H3-3B, AGO3, PARK7, LMBR1, IP6K1, DOCK5, MAP2K6, ECHS1, YWHAE, CNOT1, PGK1, RELCH, BSG,
ASPM, FNBP1L, EP400, ACAD10, VPS13D, E2F3, PEBP1, LUC7L, SQSTM1, SOS2, USP37, ZBTB11, NUSAP1, STK24, RBBP8, FRMD5, MON2, PKP4, KIAA1958, FOXK1, SCFD2, SSH2, CFAP36, PBX1, PTGES3,
DNAJC13, CDC42BPB, H1-10, CXXC1, RC3H1, NAA35, MED13, CYP20A1, FBXO22, SMYD3, FLRT3, DNAJC1, ZRANB3, HPRT1, FLNB, BLVRB, GPC1, EXT1, RPL38, PAWR, PPP2R2A, RBM4, PRKDC, NFIB

Down-regulated or lower (499):
FRMD3, PAICS, THRB, LCLAT1, CLIP2, SPATS2, MAVS, AKAP13, TMCC1, MEIS3, PLEC, DHX37, EEIG1, SLC38A6, IGSF1, PPP1R9A, RICTOR, ESF1, HSP90B1, ATXN1, BICC1, ARHGAP24, LIMD1, RBFOX3, SLC20A2,
KIF13A, TOM1L2, PTGS2, DOCK9, MGST3, ABCC2, CCNY, ZMYM2, WDSUB1, ZNRF3, ARFGEF1, NRP1, NUP98, NOSTRIN, MKLN1, ARPC2, MUC5AC, PDE7A, PLCB1, ERI3, REPS1, TBC1D8, PMEPA1, NRG1, TCF7L2,
PPARA, IRS2, BICD1, JMJD1C, CD44, SHC1, ZBTB4, P4HB, RRM1, PPIB, RPS27A, COG5, RPS21, ANTXR1, DENND11, USP36, DCBLD2, CABLES1, AKR1B10, ZNF346, USP9X, DOCK10, TMOD3, ANK3, DGKD,
INTS2, TACC2, PLEKHH2, TTC28, CDYL, ZNF207, CLOCK, PDIA4, MTDH, VCAN, REV3L, NSD2, CDC123, STK38, IL15, TGFBR3, MORF4L1, GABRB3, PROCR, NUMB, BCL11B, SLC7A11, OSBPL9, TMEM135, ALDH3A2,
TNRC18, SVIL, TRIO, ERC2, SAMD4A, CSNK2A2, TBL1X, TNPO1, KMT5B, CLIP1, USP53, PTGR1, SACS, CNTN1, GNAQ, NBEA, PLPP1, ARHGEF28, SMAD6, AGO2, GCNT2, KRT81, SLC25A12, DARS1, TARBP1,
NUDCD1, PHACTR2, PLD5, ARL4C, ECE1, SBF2, ZKSCAN1, TNRC6B, TFPI, FANCA, PCDHB16, SNRPB, FBXL2, SMARCA1, RTN4RL2, DNAJC7, NR2F6, PPP6R2, AOPEP, CPNE4, ATG13, MYO10, ST6GAL2, DAPK1, DDX5,
GPR39, MBTD1, PTPRG, EDARADD, CSGALNACT1, FKBP10, SCN9A, KDM2A, CACNA2D1, ABCC1, NDUFAB1, TATDN1, POF1B, MPRIP, PSMA3, VPS53, PHLPP2, LLGL2, KCNT2, TAF1, SETBP1, ALG8, GINM1, PRPF3, TMC5,
SEC63, ZBTB20, ALDH1A1, YWHAG, TRIM56, LTBP1, ARHGAP12, LHFPL2, TCF12, SRC, TMEM156, ACOT9, UNK, ARID1A, SHTN1, HIPK2, ANKIB1, ZFHX3, FILIP1, FAF1, PDE10A, RORA, CAMKMT, CDH2, GPRC5A,
FCGBP, UTP14A, SMIM44, NHSL1, PDE4D, PALS1, KIF3C, MISP, RNF103-CHMP3, UTRN, RBM20, NCOA6, LRP10, PIGU, CYP24A1, ARHGAP18, SNAP25, TACC1, SUCLG2, HGSNAT, MYO1E, FN1, NONO, ETV6, PDLIM5,
PHF21A, TBC1D14, COBL, ZBTB35, PDE8A, SLC12A2, NCOA3, RPS3, MDM4, DNM1, HPGD, ABL2, MATR3, IQCB1, OFD1, RUSC2, FBL, PTPN2, SLC39A11, INF2, RPS6KC1, DOCK8, SH3D19, EGLN1, ANKRD11,
PFN1, RPS20, ARHGAP5, ZSWIM6, BMPR1B, OXR1, BAIAP2L1, RPL37, DPP8, MGLL, WWP1, TBC1D2B, IQGAP2, IGFBP4, DGKH, SPAG9, AGR2, PAFAH1B1, MAP7, ELOVL5, EML4, NUAK2, ARID2, ZNF766, RPS6KA3,
LPGAT1, NAMPT, TGIF1, BCAS3, R3HDM1, KYNU, RBM47, CTPS2, CENPO, RBM23, TSTD2, SRSF10, WDR76, PLCXD3, KLC1, MAP1B, GNAL, SMOC1, GMPS, SLTM, TAOK1, MSRA, PTPRK, UBE2R2, GLIS3,
SYT1, RABAC1, TNFRSF10B, CHFR, RPL29, ARHGAP26, PLCE1, ABHD2, ELOF1, ICE2, CPLX2, RNASE1, TRIP12, STAT2, VEZT, SERPINE1, APTX, DHRS3, PTPRF, CEP85L, SMAD3, CARNMT1, TRAM1, HIF1A, THRAP3,
FMN1, AVPI1, NDUFAF6, GRAMD1B, CUEDC1, NRF1, MLEC, KRT7, ARL15, MYL6B, LPP, CCDC57, CNNM2, EIF2S2, MTRFR, TM4SF20, STXBP5, GCLM, WWOX, PACS1, KIF21A, RERE, NFAT5, ABCC3, CAMK2G,
LAMA5, YWHAB, USPL1, CAPZB, TUBB, ATXN2, TRAPPC12, EVI5, ZMYM4, COMMD10, ACTN1, MSI2, HJURP, ATE1, BAZ1B, OPHN1, TXNL1, MRPS23, REEP3, AFG2A, RIN2, RGS17, DIDO1, PLCH1, DENND5B,
MYO19, UVRAG, TPM4, RPS14, NFATC2IP, COP1, PAN3, IGF2BP3, CATSPERB, C5, ASH1L, CNTNAP3B, FUBP3, CD151, MAP3K1, PIK3CB, TBL1XR1, ABLIM1, SLC22A3, S100A6, FGD6, KLHDC4, PTPN3, LTBP4, FBXL17,
MIER1, ASPH, MBD5, CA12, HRNR, SGCD, LYN, FYB1, CRK, AKAP10, ULK2, MAP3K20, FAM107B, PRKD3, HSPA5, SPECC1, DNAJC22, GRIN2D, EML2, CSTPP1, CHD1L, ERC1, PDE3A, CREBBP, WWTR1,
MPG, CUTA, EHBP1, KDM2B, BRD4, PON2, TSPAN14, SEC13, PDE4B, BCL2L1, PPARG, SCMH1, RAP1GAP2, TNKS, MTUS1, LRBA, AKR1C1, PM20D1, REV1, PLS3, NFIA, MPZL1, ANKRD17, RNF19A, SH3PXD2B,
ELMO1, PTPN12, USP3, MYADM, HLTF, HIP1, ZNF566, SAP130, GULP1, PARD3, FLVCR1, CLASP1, ARF1, MFSD6, BRAF, MCPH1, CHPT1, IL13RA1, DCAF10, SPG11, KANK1, RPAP2, PCNX4, DIAPH2, CAB39,
OPA3, BCAR3, RAPGEF1, METTL16, API5, SETD5, ADGRE5, PDS5A, SHANK2, MAGED1, INTS1, PDK4, MARK2, DDX6, ASAP1, WAC, GNB1, SLC35D1, CD109, TNS3, GALNT11, NSMCE2, CHD8, EPC2

Set: A549 DECITABINE 10UM 24H
